Gene list: CPC014 VCAP 24H-s1252-10.0
Species: Homo sapiens
Database: Enrichr library LINCS L1000 Chem Pert
Set type: genes differentially expressed after treatment with a drug or compound
Resource: https://clue.io/

Up-regulated or higher (92):
BAHCC1, PTPRO, IL16, BMP15, DCAF11, KIF18B, MTMR7, NPHS1, DTNA, RIMS2, POGLUT2, RPAIN, APMAP, ABCC6, LOX, LOXL2, INHBE, NQO2, ABCC8, NEFL, TBX10, COCH, ARHGAP12, NPY, CLEC16A,
MT1G, ORAI2, LETM1, ITGA2B, ZNF93, SLC29A1, ZNF329, TNFRSF11B, IL1R2, MAP2K2, RBPMS, EPS15, KDM4A, GNRHR, HTR3A, EDEM3, HAVCR1, CCND2, COPZ1, PDE4DIP, ZNF512B, LOC220594, ADAMTS8, RAB2A, LOC100508797,
NPHS2, NPM1, IRF1, ANKRA2, HSPA8, RNASEH2A, DDX31, CNMD, IREB2, AMPH, PID1, KCNF1, ORC1, ZNF839, ZNRF4, ICAM2, PLSCR2, L1CAM, ISL1, CASP1, ZRSR2, TANC2, CACNB2, CEACAM5, LSM14A,
NRTN, OTOF, DPYSL4, HTR5A, ACAA2, NRSN2, ZP2, NCR3, TALDO1, PPP6R1, UBAP2L, PLPBP, STUM, FAM234B, KCNJ12, TAF4, DOCK6

Down-regulated or lower (103):
- DDR1 (discoidin domain receptor tyrosine kinase 1)
- CROCC (ciliary rootlet coiled-coil, rootletin)
- GATA3 (GATA binding protein 3)
- EAF2 (ELL associated factor 2)
- ELAVL1 (ELAV like RNA binding protein 1)
- GAR1 (GAR1 ribonucleoprotein)
- EVA1B (eva-1 homolog B)
- KDM5A (lysine demethylase 5A)
- CALM1 (calmodulin 1)
- GPR161 (G protein-coupled receptor 161)
- FETUB (fetuin B)
- ICA1 (islet cell autoantigen 1)
- CRIPT (CXXC repeat containing interactor of PDZ3 domain)
- ACSL3 (acyl-CoA synthetase long chain family member 3)
- GYS1 (glycogen synthase 1)
- CCDC40 (coiled-coil domain 40 molecular ruler complex subunit)
- CYB5R4 (cytochrome b5 reductase 4)
- FERMT2 (FERM domain containing kindlin 2)
- FCN1 (ficolin 1)
- G6PC2 (glucose-6-phosphatase catalytic subunit 2)
- LYRM1 (LYR motif containing 1)
- DLK2 (delta like non-canonical Notch ligand 2)
- ACSL5 (acyl-CoA synthetase long chain family member 5)
- SPTAN1 (spectrin alpha, non-erythrocytic 1)
- PIK3R3 (phosphoinositide-3-kinase regulatory subunit 3)
- MNAT1 (MNAT1 component of CDK activating kinase)
- FUBP1 (far upstream element binding protein 1)
- ZNF586 (zinc finger protein 586)
- TPM1 (tropomyosin 1)
- CCL5 (C-C motif chemokine ligand 5)
- ADO (2-aminoethanethiol dioxygenase)
- FN3K (fructosamine 3 kinase)
- PPIE (peptidylprolyl isomerase E)
- CLDN18 (claudin 18)
- CAPNS1 (calpain small subunit 1)
- H4C4 (H4 clustered histone 4)
- CYP1A1 (cytochrome P450 family 1 subfamily A member 1)
- EXOC7 (exocyst complex component 7)
- RPL39L (ribosomal protein L39 like)
- CASP3 (caspase 3)
- SLC25A46 (solute carrier family 25 member 46)
- HNRNPL (heterogeneous nuclear ribonucleoprotein L)
- TBP (TATA-box binding protein)
- NIBAN1 (niban apoptosis regulator 1)
- DOCK2 (dedicator of cytokinesis 2)
- FASTKD2 (FASTK mitochondrial RNA regulator 2)
- DIAPH1 (diaphanous related formin 1)
- JADE2 (jade family PHD finger 2)
- DSG2 (desmoglein 2)
- DLGAP4 (DLG associated protein 4)
- DCP1A (decapping mRNA 1A)
- ZNF862 (zinc finger protein 862)
- BLK (BLK proto-oncogene, Src family tyrosine kinase)
- RRP8 (ribosomal RNA processing 8)
- AQP5 (aquaporin 5)
- FBN2 (fibrillin 2)
- CACNA1E (calcium voltage-gated channel subunit alpha1 E)
- CCL18 (C-C motif chemokine ligand 18)
- CETN3 (centrin 3)
- TPD52L2 (TPD52 like 2)
- HPRT1 (hypoxanthine phosphoribosyltransferase 1)
- GATA2 (GATA binding protein 2)
- FTSJ1 (FtsJ RNA 2'-O-methyltransferase 1)
- CNOT6 (CCR4-NOT transcription complex subunit 6)
- BRCA2 (BRCA2 DNA repair associated)
- NGRN (neugrin, neurite outgrowth associated)
- FBP2 (fructose-bisphosphatase 2)
- APOC4 (apolipoprotein C4)
- CPNE1 (copine 1)
- CDC42 (cell division cycle 42)
- ILRUN (inflammation and lipid regulator with UBA-like and NBR1-like domains)
- COG7 (component of oligomeric golgi complex 7)
- LINC00574 (long independently transcribed non-coding RNA 574)
- CADM4 (cell adhesion molecule 4)
- CRYGB (crystallin gamma B)
- ABCC6 (ATP binding cassette subfamily C member 6)
- ATP7A (ATPase copper transporting alpha)
- CRYGC (crystallin gamma C)
- CALM3 (calmodulin 3)
- ADGRE5 (adhesion G protein-coupled receptor E5)
- DOT1L (DOT1 like histone lysine methyltransferase)
- KLHL21 (kelch like family member 21)
- ERLIN1 (ER lipid raft associated 1)
- HNF4A (hepatocyte nuclear factor 4 alpha)
- CSGALNACT2 (chondroitin sulfate N-acetylgalactosaminyltransferase 2)
- GABRA4 (gamma-aminobutyric acid type A receptor subunit alpha4)
- AKTIP (AKT interacting protein)
- GOLPH3L (golgi phosphoprotein 3 like)
- EWSR1 (EWS RNA binding protein 1)
- CCDC33 (coiled-coil domain containing 33)
- GUCY1A1 (guanylate cyclase 1 soluble subunit alpha 1)
- SHB (SH2 domain containing adaptor protein B)
- RAB27A (RAB27A, member RAS oncogene family)
- ADD3 (adducin 3)
- EVPL (envoplakin)
- CRY2 (cryptochrome circadian regulator 2)
- CR2 (complement C3d receptor 2)
- SEC61A2 (SEC61 translocon subunit alpha 2)
- FCER1G (Fc epsilon receptor Ig)
- FADS3 (fatty acid desaturase 3)
- PAK6 (p21 (RAC1) activated kinase 6)
- ASGR2 (asialoglycoprotein receptor 2)
- ARHGDIA (Rho GDP dissociation inhibitor alpha)
